Gene set: Temsirolimus_CHP-212
Species: Homo sapiens
Database: Harmonizome dataset Tahoe Therapeutics Tahoe 100M Perturbation Atlas
Description: Temsirolimus perturbation in CHP-212 cell line (Tahoe Therapeutics)
Set type: drug perturbation
Association: gene-drug perturbation associations by differential expression of gene following drug perturbation
Measurement: gene expression by RNA-seq

Increased expression (100):
- TLE4 (TLE family member 4, transcriptional corepressor)
- LPIN1 (lipin 1)
- ZSWIM6 (zinc finger SWIM-type containing 6)
- VCL (vinculin)
- MYCN (MYCN proto-oncogene, bHLH transcription factor)
- AP3B1 (adaptor related protein complex 3 subunit beta 1)
- PDE3A (phosphodiesterase 3A)
- HSPA1B (heat shock protein family A (Hsp70) member 1B)
- NRIP1 (nuclear receptor interacting protein 1)
- MED13 (mediator complex subunit 13)
- HOMER1 (homer scaffold protein 1)
- INTS6 (integrator complex subunit 6)
- RIGI (RNA sensor RIG-I)
- PTPRK (protein tyrosine phosphatase receptor type K)
- TENT5A (terminal nucleotidyltransferase 5A)
- TMTC2 (transmembrane O-mannosyltransferase targeting cadherins 2)
- KAT6A (lysine acetyltransferase 6A)
- PARP14 (poly(ADP-ribose) polymerase family member 14)
- RNF213 (ring finger protein 213)
- NCOR2 (nuclear receptor corepressor 2)
- HSP90AA1 (heat shock protein 90 alpha family class A member 1)
- PARD3 (par-3 family cell polarity regulator)
- ACTN1 (actinin alpha 1)
- VMP1 (vacuole membrane protein 1)
- KDM4C (lysine demethylase 4C)
- CTBP2 (C-terminal binding protein 2)
- SEPTIN9 (septin 9)
- ATP2B1 (ATPase plasma membrane Ca2+ transporting 1)
- RBM33 (RNA binding motif protein 33)
- RC3H1 (ring finger and CCCH-type domains 1)
- PPFIBP1 (PPFIB scaffold protein 1)
- PSD3 (pleckstrin and Sec7 domain containing 3)
- RUNX1T1 (RUNX1 partner transcriptional co-repressor 1)
- CHD6 (chromodomain helicase DNA binding protein 6)
- EGFR (epidermal growth factor receptor)
- GOLGB1 (golgin B1)
- HERC1 (HECT and RLD domain containing E3 ubiquitin protein ligase family member 1)
- MYH9 (myosin heavy chain 9)
- FAM13B (family with sequence similarity 13 member B)
- TRA2A (transformer 2 alpha homolog)
- DUSP10 (dual specificity phosphatase 10)
- ASAP1 (ArfGAP with SH3 domain, ankyrin repeat and PH domain 1)
- GLCCI1 (glucocorticoid induced 1)
- UBE2E2 (ubiquitin conjugating enzyme E2 E2)
- CDC42BPA (CDC42 binding protein kinase alpha)
- AUTS2 (activator of transcription and developmental regulator AUTS2)
- EHMT1 (euchromatic histone lysine methyltransferase 1)
- TANC1 (tetratricopeptide repeat, ankyrin repeat and coiled-coil containing 1)
- USP34 (ubiquitin specific peptidase 34)
- CHD9 (chromodomain helicase DNA binding protein 9)
- GBE1 (1,4-alpha-glucan branching enzyme 1)
- MYO1E (myosin IE)
- SPTAN1 (spectrin alpha, non-erythrocytic 1)
- LRPPRC (leucine rich pentatricopeptide repeat containing)
- DNAJB1 (DnaJ heat shock protein family (Hsp40) member B1)
- ZNF644 (zinc finger protein 644)
- HNRNPA1 (heterogeneous nuclear ribonucleoprotein A1)
- SMAD3 (SMAD family member 3)
- EPG5 (ectopic P-granules 5 autophagy tethering factor)
- GLG1 (golgi glycoprotein 1)
- EP300 (EP300 lysine acetyltransferase)
- KCNT2 (potassium sodium-activated channel subfamily T member 2)
- PALLD (palladin, cytoskeletal associated protein)
- MED13L (mediator complex subunit 13L)
- RASAL2 (RAS protein activator like 2)
- KIF21A (kinesin family member 21A)
- HIVEP2 (HIVEP zinc finger 2)
- ANKS1A (ankyrin repeat and sterile alpha motif domain containing 1A)
- BCL2L13 (BCL2 like 13)
- ATXN1 (ataxin 1)
- IARS1 (isoleucyl-tRNA synthetase 1)
- SMG1 (SMG1 nonsense mediated mRNA decay associated PI3K related kinase)
- PRKCA (protein kinase C alpha)
- RBM25 (RNA binding motif protein 25)
- SYNCRIP (synaptotagmin binding cytoplasmic RNA interacting protein)
- STXBP4 (syntaxin binding protein 4)
- WDFY3 (WD repeat and FYVE domain containing 3)
- RBM26 (RNA binding motif protein 26)
- CAMSAP2 (calmodulin regulated spectrin associated protein family member 2)
- EIF4B (eukaryotic translation initiation factor 4B)
- MBD5 (methyl-CpG binding domain protein 5)
- SHB (SH2 domain containing adaptor protein B)
- TIMP2 (TIMP metallopeptidase inhibitor 2)
- PTPN14 (protein tyrosine phosphatase non-receptor type 14)
- ARL15 (ARF like GTPase 15)
- NPAS2 (neuronal PAS domain protein 2)
- CEP350 (centrosomal protein 350)
- EP400 (E1A binding protein p400)
- ADAMTS9 (ADAM metallopeptidase with thrombospondin type 1 motif 9)
- RPS6KB1 (ribosomal protein S6 kinase B1)
- LRBA (LPS responsive beige-like anchor protein)
- FLNA (filamin A)
- DYNC1H1 (dynein cytoplasmic 1 heavy chain 1)
- OXSR1 (oxidative stress responsive kinase 1)
- XKR6 (XK related 6)
- DDX39B (DExD-box helicase 39B)
- PI4KB (phosphatidylinositol 4-kinase beta)
- EXT1 (exostosin glycosyltransferase 1)
- USP36 (ubiquitin specific peptidase 36)
- PICALM (phosphatidylinositol binding clathrin assembly protein)

Decreased expression (100):
DDX1, IGF2, VIM, LSAMP, PTMA, AKAP12, GAPDH, HSP90AB1, NALF1, HSP90B1, PABPC1, FAM13A, RPS6, NDRG1, NAMPT, RPS24, MEIS2, TPT1, RPL35A, MAP1B, HSPA5, MEF2A, LRFN5, FMN1, CSDE1,
DTNA, SYT1, SCD, B2M, RPL23, COL1A1, HELZ, RPS8, UBR5, MAP3K2, PDIA3, P4HB, RPL19, RPLP1, RBPJ, CADM2, RPS3, CRH, ENO1, RPL12, RPS12, FAM162A, RPLP0, IER3, RPL31,
RPS19, GULP1, NUCKS1, PGK1, PACS1, ZBTB20, SMURF2, SLITRK6, WDR45B, SETD5, PPP2R2A, RPL34, EIF1, RBMS3, TOMM20, TRIB2, HAND2, ERRFI1, NCAM2, BMPR2, RPS2, GNAS, DDIT4, KDM5B, FTL,
IGFBP3, DNAH14, RPL36, REV3L, RPS5, SOS1, LRRFIP1, FNBP1, DCAF7, RPL32, LINGO2, CALD1, SCAF11, SET, C1orf21, COL4A5, TOP2A, NUP58, RPS27A, CDH10, RPL26, KMT2C, EIF3A, ANGPT1, IMMP2L
